Organism: Homo sapiens
Source: Harmonizome dataset NIBR DRUG-seq U2OS MoA Box Gene Expression Profiles
Set type: drug perturbation
Association: gene-drug perturbation associations by differential expression of gene following drug perturbation
Measurement: gene expression by RNA-seq

Decreased expression (2):
- AP3D1 (adaptor related protein complex 3 subunit delta 1)
- NFKBIA (NFKB inhibitor alpha)

Set: AC-63-DM46_0.01uM
Dose=0.01uM (Novartis, 3287)
Link: https://pubchem.ncbi.nlm.nih.gov/compound/3287
